Set: GSE160373_8_v_3_pparg_mouse
Species: Mus musculus (genes given as human orthologs)
Database: Harmonizome dataset RummaGEO Gene Perturbation Signatures
Description: gavaged 0.5% cmc 90 days [wt strain c57bl/6 liver sex male wild type agent 0.5percent vs gavaged dehpï¼x88625 mg/kg bwï¼x89 90 days [ko strain c57bl/6 liver sex male macrophage specific pparg knockout agent bw) (RummaGEO, )
Study: GSE160373
Link: https://rummageo.com/term-search?q=GSE160373
Set type: gene perturbation
Association: gene-gene perturbation associations by differential expression of genes across RNA-seq samples from NCBI GEO
Measurement: gene expression by RNA-seq

Increased expression (196):
ABCC2, ABCC3, ABCG2, ABCG5, ABCG8, ABHD16A, ABTB1, ACAA1, ACAA2, ACAD10, ACADL, ACADM, ACADS, ACADVL, ACAT1, ACCS, ACOT12, ACSM3, AKR1A1, ALDH5A1, APOA2, APOOL, ASIC5, ATOSB, ATP5MC3,
ATP5PB, ATP9A, BLVRB, BTBD2, CASP9, CAV1, CBR4, CD36, CD99L2, CHCHD2, CHDH, CHPT1, CLTA, COQ9, COX7B, CRYZ, CSPG4, CYB5R3, D2HGDH, DBI, DECR1, DECR2, DHDH, DKKL1, DMAC2,
DMWD, DTX1, ECH1, ECHDC3, ECI1, EEF1A1, EEPD1, EHHADH, EIF4B, EMC9, EML2, EPHX2, EPS8L3, ESD, FA2H, FABP1, FABP2, FADS2, FAM185A, FAM241B, FAM91A1, FLVCR2, GATD1, GLRX3, GNA12,
GNGT1, GPR183, GPRASP3, GPX4, HADH, HADHA, HADHB, HDAC11, HIBCH, HMGCL, HOGA1, HPRT1, HSD17B11, IFT52, IGBP1, IQCE, ISL1, KCNMB4, KPTN, KRT14, LAMTOR4, LETMD1, LGALS1, LRCH1, MARCHF8,
MAT2B, MCEE, METTL27, MIA2, MOGAT1, MPC2, MRO, MRPL45, MRPL9, MUC4, NAA35, NCK2, NDUFB3, NDUFS4, NDUFS5, NENF, NPC1L1, NPM1, NQO2, OGFOD2, PACSIN3, PCYT2, PDCD4, PDHA1, PEBP1,
PEX11A, PEX16, PEX7, PGM1, PIGP, PIR, PITRM1, PKP2, PLAAT3, PLTP, POLG, PRELID2, PRRG4, PRSS8, PRXL2A, PSMB7, PTDSS2, PTGR2, RAE1, RETSAT, REV3L, RNF13, RNF152, RPL19, RTN4,
RXYLT1, SCN4A, SEM1, SEMA5B, SIAE, SIRT3, SIRT7, SLC16A11, SLC25A48, SLC38A4, SRD5A3, SST, STX17, SUCLG1, SUCLG2, SUCNR1, SUGCT, SURF1, SYAP1, TAFA2, TENM3, TGFBRAP1, THNSL2, TIMP4, TM7SF2,
TMEM131L, TMEM134, TMEM205, TRIOBP, TSPAN12, TSPO, TTLL9, TUSC3, TXN, UNC119, UPB1, UPP2, UQCRB, VNN1, VPS41, VWA8, WDFY1, WWTR1, ZFYVE21, ZMYND10, ZNF277

Decreased expression (102):
- ABTB2 (ankyrin repeat and BTB domain containing 2)
- ADIPOR2 (adiponectin receptor 2)
- AKAP3 (A-kinase anchoring protein 3)
- AKIRIN1 (akirin 1)
- ANG (angiogenin)
- ATP6AP1 (ATPase H+ transporting accessory protein 1)
- B3GNT9 (UDP-GlcNAc:betaGal beta-1,3-N-acetylglucosaminyltransferase 9)
- C5 (complement C5)
- CADM4 (cell adhesion molecule 4)
- CASKIN2 (CASK interacting protein 2)
- CCDC150 (coiled-coil domain containing 150)
- CCDC25 (coiled-coil domain containing 25)
- CCNT1 (cyclin T1)
- CFH (complement factor H)
- COL15A1 (collagen type XV alpha 1 chain)
- CREM (cAMP responsive element modulator)
- CYB561 (cytochrome b561)
- DHX8 (DEAH-box helicase 8)
- DNAI1 (dynein axonemal intermediate chain 1)
- DNAJA4 (DnaJ heat shock protein family (Hsp40) member A4)
- DNAJC22 (DnaJ heat shock protein family (Hsp40) member C22)
- DOCK1 (dedicator of cytokinesis 1)
- DOCK4 (dedicator of cytokinesis 4)
- EGFR (epidermal growth factor receptor)
- ENHO (energy homeostasis associated)
- EVC (EvC ciliary complex subunit 1)
- EXOC5 (exocyst complex component 5)
- FAM187B (family with sequence similarity 187 member B)
- FAM222B (family with sequence similarity 222 member B)
- FAM81A (family with sequence similarity 81 member A)
- FLYWCH1 (FLYWCH-type zinc finger 1)
- FNDC8 (fibronectin type III domain containing 8)
- FOXO1 (forkhead box O1)
- GASK1A (golgi associated kinase 1A)
- HAPLN4 (hyaluronan and proteoglycan link protein 4)
- HEATR1 (HEAT repeat containing 1)
- HPX (hemopexin)
- IGF1 (insulin like growth factor 1)
- INTS2 (integrator complex subunit 2)
- INTS7 (integrator complex subunit 7)
- ISYNA1 (inositol-3-phosphate synthase 1)
- ITGB1BP2 (integrin subunit beta 1 binding protein 2)
- KAT6A (lysine acetyltransferase 6A)
- KIF5B (kinesin family member 5B)
- LATS2 (large tumor suppressor kinase 2)
- LEO1 (LEO1 component of Paf1/RNA polymerase II complex)
- LPGAT1 (lysophosphatidylglycerol acyltransferase 1)
- MAL2 (mal, T cell differentiation protein 2)
- MAML3 (mastermind like transcriptional coactivator 3)
- MAP3K13 (mitogen-activated protein kinase kinase kinase 13)
- MDN1 (midasin AAA ATPase 1)
- MFHAS1 (multifunctional ROCO family signaling regulator 1)
- MMD2 (monocyte to macrophage differentiation associated 2)
- MUSTN1 (musculoskeletal, embryonic nuclear protein 1)
- MYOC (myocilin)
- NCOA5 (nuclear receptor coactivator 5)
- NOC4L (nucleolar complex associated 4 homolog)
- NUP155 (nucleoporin 155)
- NUP205 (nucleoporin 205)
- ORM1 (orosomucoid 1)
- PACC1 (proton activated chloride channel 1)
- PCGF2 (polycomb group ring finger 2)
- PDE12 (phosphodiesterase 12)
- PDIA5 (protein disulfide isomerase family A member 5)
- PPP1R3B (protein phosphatase 1 regulatory subunit 3B)
- PREPL (prolyl endopeptidase like)
- PRKAR2A (protein kinase cAMP-dependent type II regulatory subunit alpha)
- PROS1 (protein S)
- PRTN3 (proteinase 3)
- RCSD1 (RCSD domain containing 1)
- RPL7L1 (ribosomal protein L7 like 1)
- SDR9C7 (short chain dehydrogenase/reductase family 9C member 7)
- SHB (SH2 domain containing adaptor protein B)
- SIRAL1 (SIR2 antiphage like 1)
- SLC13A3 (solute carrier family 13 member 3)
- SLC13A5 (solute carrier family 13 member 5)
- SLC39A6 (solute carrier family 39 member 6)
- SLC6A4 (solute carrier family 6 member 4)
- SLCO2A1 (solute carrier organic anion transporter family member 2A1)
- SMARCA4 (SWI/SNF related BAF chromatin remodeling complex subunit ATPase 4)
- SNTB1 (syntrophin beta 1)
- SPTY2D1 (SPT2 chromatin protein domain containing 1)
- STRN3 (striatin 3)
- TACC1 (transforming acidic coiled-coil containing protein 1)
- TAF2 (TATA-box binding protein associated factor 2)
- TBC1D8 (TBC1 domain family member 8)
- TES (testin LIM domain protein)
- TEX51 (testis expressed 51)
- TFF3 (trefoil factor 3)
- TMEM268 (transmembrane protein 268)
- TMEM52 (transmembrane protein 52)
- TNFRSF11A (TNF receptor superfamily member 11a)
- TOP1 (DNA topoisomerase I)
- TSKU (tsukushi, small leucine rich proteoglycan)
- TSLIG3A (tRNA splicing ligase complex subunit 3A)
- TTPAL (alpha tocopherol transfer protein like)
- UTP6 (UTP6 small subunit processome component)
- WDR55 (WD repeat domain 55)
- WFDC12 (WAP four-disulfide core domain 12)
- WNT9B (Wnt family member 9B)
- XPO7 (exportin 7)
- YTHDC1 (YTH N6-methyladenosine RNA binding protein C1)
